Organism: Homo sapiens
Source: Enrichr library Old CMAP
Set type: genes differentially expressed after treatment with a drug or compound
Resource: http://www.broadinstitute.org/cmap/

Up-regulated or higher (100):
KIR2DL1, CALHM2, LRP1, ADGRB2, ARHGAP28, VWA5A, PTGIR, HPX, THY1, PDLIM5, CBLC, MNMIP1, PDE11A, SLC12A5, KCNK10, DIRAS3, MAPRE3, PRLR, UCHL1, JUND, ITGA4, TFPI, FUT7, MMP15, DACH1,
GFER, FRK, GSTT4, COL5A1, CHI3L2, ABI2, NOS1AP, NPTX2, GATM, ITGB7, SIRT4, SPO11, GFOD3P, CTF1, LRTM1, TRMO, QTMAN, ZNF343, NF1, MFAP2, GRM1, BMPR1B, MPPE1, NDN, PRKG2,
SOX2, DMP1, LMO3, AQP9, ZNF550, TTLL1, C11orf16, ABCA2, LILRB3, HFE, FGL2, LEFTY1, COMT, LUM, KANSL1L, PBX2, POU2F2, CNN1, RARA, PPBP, IGKC, MED25, CCDC121, CREBZF, TAOK2,
LOC100288944, SLC17A7, TPPP, ACTA2, MBNL2, BCL2, SRSF5, LLGL1, DNAJA4, RUNX1, DES, HLA-DRB4, ICOSLG, SLC35D1, H3C11, SAMD4A, USP2, ALOX12B, PDE2A, ACACB, GPLD1, FCAR, FMO2, CCND2, MAU2

Down-regulated or lower (100):
- ADAP2 (ArfGAP with dual PH domains 2)
- AGO4 (argonaute RISC component 4)
- ALOX12P2 (arachidonate 12-lipoxygenase pseudogene 2)
- ANP32A-IT1 (ANP32A intronic transcript 1)
- AOC2 (amine oxidase copper containing 2)
- APOBEC2 (apolipoprotein B mRNA editing enzyme catalytic subunit 2)
- APOL6 (apolipoprotein L6)
- ARMCX4 (armadillo repeat containing X-linked 4)
- ASPHD1 (aspartate beta-hydroxylase domain containing 1)
- B3GALT4 (beta-1,3-galactosyltransferase 4)
- BCL11B (BCL11 transcription factor B)
- BMP4 (bone morphogenetic protein 4)
- BTBD8 (BTB domain containing 8)
- CACNA2D2 (calcium voltage-gated channel auxiliary subunit alpha2delta 2)
- CAND2 (cullin associated and neddylation dissociated 2 (putative))
- CCDC186 (coiled-coil domain containing 186)
- CD82 (CD82 molecule)
- CEMIP (cell migration inducing hyaluronidase 1)
- CLIC3 (CLIC family member 3)
- CLSTN3 (calsyntenin 3)
- COLGALT2 (collagen beta(1-O)galactosyltransferase 2)
- COPZ2 (coat protein complex I subunit zeta 2)
- CREB5 (cAMP responsive element binding protein 5)
- CYP1A1 (cytochrome P450 family 1 subfamily A member 1)
- DBNDD1 (dysbindin domain containing 1)
- DSPP (dentin sialophosphoprotein)
- ECM2 (extracellular matrix protein 2)
- EPN3 (epsin 3)
- FBXL15 (F-box and leucine rich repeat protein 15)
- FBXO31 (F-box protein 31)
- GEMIN8 (gem nuclear organelle associated protein 8)
- GLB1L (galactosidase beta 1 like)
- GLS2 (glutaminase 2)
- GNA14 (G protein subunit alpha 14)
- GPRIN2 (G protein regulated inducer of neurite outgrowth 2)
- H3C3 (H3 clustered histone 3)
- HOXB2 (homeobox B2)
- HOXC10 (homeobox C10)
- HOXC5 (homeobox C5)
- HROB (homologous recombination factor with OB-fold)
- IL1RAPL2 (interleukin 1 receptor accessory protein like 2)
- IQSEC2 (IQ motif and Sec7 domain ArfGEF 2)
- ITIH2 (inter-alpha-trypsin inhibitor heavy chain 2)
- KCNJ2 (potassium inwardly rectifying channel subfamily J member 2)
- LIMD2 (LIM domain containing 2)
- LINC00597 (long independently transcribed non-coding RNA 597)
- LINC01711 (long independently transcribed non-coding RNA 1711)
- LOC100286895 (cell division cycle 27 homolog pseudogene)
- LPAR3 (lysophosphatidic acid receptor 3)
- LRRK1 (leucine rich repeat kinase 1)
- MAP2 (microtubule associated protein 2)
- MB (myoglobin)
- MEGF8 (multiple EGF like domains 8)
- MMP10 (matrix metallopeptidase 10)
- MMP13 (matrix metallopeptidase 13)
- MRNIP (MRN complex interacting protein)
- NIPAL2 (NIPA like domain containing 2)
- NLGN1 (neuroligin 1)
- NME3 (NME/NM23 nucleoside diphosphate kinase 3)
- ODF2 (outer dense fiber of sperm tails 2)
- OLFML2B (olfactomedin like 2B)
- PADI1 (peptidyl arginine deiminase 1)
- PDK4 (pyruvate dehydrogenase kinase 4)
- PENK (proenkephalin)
- PGPEP1 (pyroglutamyl-peptidase I)
- PIGZ (phosphatidylinositol glycan anchor biosynthesis class Z (Gwada blood group))
- PLAG1 (PLAG1 zinc finger)
- PLEKHG6 (pleckstrin homology and RhoGEF domain containing G6)
- PLEKHO1 (pleckstrin homology domain containing O1)
- PMCHL1 (pro-melanin concentrating hormone like 1 (pseudogene))
- PPP1R14D (protein phosphatase 1 regulatory inhibitor subunit 14D)
- RNF122 (ring finger protein 122)
- RNF43 (ring finger protein 43)
- RPGRIP1L (RPGRIP1 like)
- RPH3A (rabphilin 3A)
- RUNX1-IT1 (RUNX1 intronic transcript 1)
- SARS2 (seryl-tRNA synthetase 2, mitochondrial)
- SCD5 (stearoyl-CoA desaturase 5)
- SCUBE3 (signal peptide, CUB domain and EGF like domain containing 3)
- SEMA7A (semaphorin 7A (JohnMiltonHagen blood group))
- SLC16A6 (solute carrier family 16 member 6)
- SLC25A21 (solute carrier family 25 member 21)
- SLC2A9 (solute carrier family 2 member 9)
- SLC4A3 (solute carrier family 4 member 3)
- SLC68A1 (solute carrier family 68 member 1)
- SULT2B1 (sulfotransferase family 2B member 1)
- TH (tyrosine hydroxylase)
- TNFSF18 (TNF superfamily member 18)
- TNS4 (tensin 4)
- TRAF2 (TNF receptor associated factor 2)
- TSNAXIP1 (translin associated factor X interacting protein 1)
- USP20 (ubiquitin specific peptidase 20)
- VEZT (vezatin, adherens junctions transmembrane protein)
- ZBTB33 (zinc finger and BTB domain containing 33)
- ZCWPW1 (zinc finger CW-type and PWWP domain containing 1)
- ZNF37BP (zinc finger protein 37B, pseudogene)
- ZNF385D (zinc finger protein 385D)
- ZNF446 (zinc finger protein 446)
- ZNF671 (zinc finger protein 671)
- ZNF747 (zinc finger protein 747)

Gene set: orphenadrine-3801
